CPC006 SKM1 6H-hki-272-10.0
Homo sapiens, Enrichr library LINCS L1000 Chem Pert

Set type: genes differentially expressed after treatment with a drug or compound
Resource: https://clue.io/

Up-regulated or higher (113):
AAGAB, ACAA2, ADAM23, ADCY2, ADH5, AICDA, ALOX5AP, ANKRA2, ANKRD26, APIP, ASB4, ASRGL1, ATP13A1, ATP6V0E1, BCL7C, BTBD2, C2CD5, CACNG4, CACNG5, CAPRIN1, CCKBR, CCND2, CCT8L2, CCZ1, CD44,
CDC14A, CDC27, CDH3, CDHR1, CEP76, CEP97, CHRDL1, CIZ1, CLBA1, CLPX, CMKLR1, COPS7B, COPZ1, COPZ2, COX7A2, COX7B, CPD, CRBN, CYBB, CYP2E1, CYP3A43, DAPK1, DCTD, DENND1C, DNAJC6,
DNMT1, EDNRB, EHD3, EI24, EPS8L1, ERBB3, ETV2, FBXO11, FBXO9, FOXC2, FSD1, FTSJ1, GCLC, GJB3, GNB5, GRIK1, GYS1, H2BC8, H3C3, HOMER2, IDUA, IFNGR1, IGF1R, IGFBP6, IGHM,
INO80B, JUN, KAZN, KCNJ16, KCNK5, KCNQ2, LIMCH1, LSM14A, MAIP1, MPZL1, MVB12B, NAXD, NRF1, NRP2, NRSN2, NRTN, PAGR1, PTGDR, PTK2B, PTPN21, RBM15B, RSU1, SFRP1, SIGLEC8, SLC25A13,
SMC1A, SNCA, SPICE1, STUM, TNK2, TP53, TRIM13, TSPAN3, USP22, XK, ZNF783, ZNHIT2, ZNHIT6

Down-regulated or lower (64):
KCNJ12, FNBP1, COBLL1, CDK10, ATP6V1E1, SMNDC1, PRKACA, CMA1, TARBP1, CLTB, GART, IGFBP1, NRG1, NRAS, CEP57, ITGA6, TNIP1, CMPK1, ARHGEF6, NPR2, FOLR1, TSPAN6, ADCY2, HK3, FBXO9,
CPNE3, ANGPT2, FGF2, CCNF, HGFAC, RAI14, XBP1, API5, SINHCAF, LPGAT1, TBP, EXTL3, TMEM242, NRP1, FLNB, RXYLT1, EPB41L1, CARHSP1, RAB11FIP2, ITCH, URI1, ECEL1, GYG2, GATA3, MRPL19,
DPP6, DICER1, SPEN, NIPSNAP2, AKR1C1, ABLIM1, FUBP3, NRIP3, ATF7IP, ATP2A3, QTMAN, HAND2, ITGA5, ESRP2
